Gene list: Dideoxyadenosine
Species: Homo sapiens
Database: Enrichr library LINCS L1000 Chem Pert Consensus Sigs
Set type: genes differentially expressed after treatment with a drug or compound
Resource: https://maayanlab.cloud/sigcom-lincs/#/Download

Up-regulated or higher (245):
ACTA2 ACYP2 AGR2 AK4 AKAP12 AKAP7 AKR1B10 ALDH1A1 ALDH1A2 ARHGAP26 BAG2 BANF1 BCL2A1 BEX1 BIN1 C1R C1S C3 CAMK2N1 CARMIL1 CCK CCL18 CCL20 CCNE2 CD14
CD2 CD300A CD99 CDK2AP2 CEACAM6 CFLAR CHEK2 CKS2 CLDN8 CLEC11A CNN1 COX7A1 CPVL CRK CRYL1 CST3 CSTA CTSB CTSH CXCL1 CXCL13 CXCL2 CXCL3 CXCL5 CXCL6
CXCL8 CYCS DACH1 DCK DHCR24 DHCR7 DIO2 DIRAS3 DKK1 DNAJB9 DNAJC9 DRC9 DSP E2F2 EBP ECHDC2 EIF4A3 EIF5A ELF1 ELP5 EMX2 ENC1 EPCAM ERAP2 ERC2
ERG28 ERGIC2 ETNPPL F13A1 F2R F2RL1 F5 FAM162A FAM169A FBXO5 FCER1G FIS1 FKBP14 FPR1 FUCA1 FZD3 GADD45G GINS1 GLTP GLUL GMDS GOLGA7 GOLT1B GRB14 GSTA4
HACD3 HCK HEBP2 HERPUD1 HIGD2A HLA-DRA HMMR HOPX HOXC6 HSD11B1 HSPA1A HSPB1 HTR2B IDH2 IFNGR1 IGFBP2 IGFBP5 KDSR LCN2 LGR5 LILRA2 LMO4 LTBP3 LTF LUM
LY86 LYZ MAB21L2 MAFB MAL MAPKAPK5 ME1 MGP MGST3 MKI67 MMP12 MNDA MRPL49 MRPS16 MS4A4A MS4A6A MSL1 MSMO1 MSX1 MTF2 MTUS1 MYLK NAMPT NINJ1 NR0B1
NRGN NRN1 NUDT11 NUP62CL NUSAP1 OLFM4 PALLD PDZK1IP1 PEG3 PERP PGAM1 PHF11 PI3 PIGP PIK3R1 PLSCR4 PSAP PTGDS PTX3 RAB32 RAMP1 RARRES1 RBP1 RFC4 RGS10
RHCG RMI1 RNFT2 RPL39L RPS26 RRM2 S100A7 S100A8 S100A9 S100P SAT1 SCD SCD5 SCML1 SELENOP SELENOT SELL SERPINA3 SERPINB6 SERPINB9 SERPINF1 SERPING1 SHCBP1 SIAH2 SKA1
SLC15A2 SLC25A11 SMCO4 SNCA SORD SPAG4 SPARCL1 SPATS2 SPC25 SPON2 SPP1 STAR STEAP1 STIMATE TACSTD2 TBC1D1 TESC TFF3 TGM2 TIMM9 TMEM134 TMEM176B TMEM50B TNFAIP3 TNFAIP8
TNFSF13 TRIM38 TSPAN5 TSPAN8 TUBB2A TYROBP UBE2S UCHL1 UCP2 UGT2B28 VAMP5 VCAM1 VSNL1 WTAP YAF2 YME1L1 ZKSCAN1 ZNF107 ZNF410 ZNF430

Down-regulated or lower (245):
ABCC5, ACKR3, ADARB1, ADCY1, ADCY9, ADGRF5, ADGRG6, ADIRF, ADO, AGRN, AHNAK2, AHR, AKR1C2, AMIGO2, ANK2, AQP8, ARG2, ARMCX1, ARMCX2, ARNT2, AZGP1, BCAM, BMP2, BST2, BTBD3,
C4BPA, CA12, CA2, CADM1, CAMSAP2, CAPRIN2, CBS, CD320, CD40, CDC42BPA, CDC42EP3, CELSR1, CHST15, CLC, CNIH4, COG7, COL16A1, COL4A5, COL8A2, COL9A2, COLEC12, CPE, CRABP1, CRTAC1, CTNND1,
CTSE, CXCL14, CYFIP2, CYP26A1, CYP4B1, DDAH1, DDX60, DENND1B, DGKD, DHX32, DLC1, DLGAP4, DNAAF5, DNAJC12, DOCK4, DOCK9, DPP4, DPYD, EEF1A2, EHD3, EIF1AY, ELF4, ELN, ENAH, ERBB3,
EXOSC10, EXT1, FAM13A, FANCL, FEZ1, FKBP4, FN1, FOLR1, FSCN1, FUT1, GADD45A, GALC, GDF3, GLS, GNMT, GPER1, GSE1, GUCA2A, HDC, HEATR1, HEY1, HMGN3, HOXD1, HSD17B2, HSPA4,
HSPA9, IARS2, ID1, ID3, IER5, IFI27, IFI44L, IFIT1, IFNAR1, IFRD2, IFT57, IGLL1, INHBB, INPP4B, IPO13, IRS1, ISG15, ITGA3, ITPRID2, IVNS1ABP, JCHAIN, KANK1, KCNS3, KDM5D, LDOC1,
LGALS3BP, LGR4, LMNA, LPCAT4, LY6E, MAP7, MBOAT2, MCAM, MCTP1, MELK, MEST, MET, METRN, MFAP2, MGLL, MLPH, MN1, MSN, MTRR, MYL1, MYOF, NAV2, NDNF, NES, NFATC3,
NR3C1, NTRK2, NVL, OGT, ORC1, OSBPL10, OXA1L, P3H2, PBX3, PDGFC, PECR, PEG10, PER3, PFDN4, PFKL, PFKM, PIEZO2, PIK3CA, PIP, PLA2G4A, PLAAT3, PLCXD1, PLEC, PLEKHM1, PLK2,
PLXNA2, PLXNB2, PODXL, PPFIBP2, PPP1R3C, PPP3CA, PRUNE2, PTGER4, PTN, QSOX1, RAPGEF2, RBM34, RCAN2, RCBTB2, RFTN1, RHOBTB3, RND3, RTN1, RTN2, SCGB1D2, SCGB2A1, SCUBE2, SDHA, SEMA3C, SERPINI1,
SIRT3, SLAMF7, SLC20A1, SLC30A1, SLC34A2, SLC36A1, SLC39A8, SLC4A4, SLC7A5, SNAI2, SOWAHC, SPRED2, SPRY1, SPRY2, SSBP2, STC2, STEAP3, SUN1, SUPV3L1, SUSD4, SYNPO, TENT4A, TFAP2A, TGFB1, TGFBI,
THAP11, THBD, TMEM131L, TNNT1, TPBG, TPPP3, TRIB2, TTN, TUBB2B, USP6NL, VAT1, VEGFA, WDR26, XYLT1, ZDHHC11, ZEB1, ZFP36L1, ZMIZ1, ZNF395, ZNF638
